Gene list: CPC014 HA1E 6H-s1084-10.0
Species: Homo sapiens
Database: Enrichr library LINCS L1000 Chem Pert
Set type: genes differentially expressed after treatment with a drug or compound
Resource: https://clue.io/

Up-regulated or higher (56):
- BCL2A1 (BCL2 related protein A1)
- GABBR2 (gamma-aminobutyric acid type B receptor subunit 2)
- CXCR3 (C-X-C motif chemokine receptor 3)
- ZP2 (zona pellucida glycoprotein 2)
- COPZ2 (coat protein complex I subunit zeta 2)
- ZNF93 (zinc finger protein 93)
- ACKR4 (atypical chemokine receptor 4)
- ZNHIT1 (zinc finger HIT-type containing 1)
- CDC14B (cell division cycle 14B)
- ARFRP1 (ARF related protein 1)
- EDA (ectodysplasin A)
- ZZEF1 (zinc finger ZZ-type and EF-hand domain containing 1)
- XK (X-linked Kx blood group antigen, Kell and VPS13A binding protein)
- ZSCAN12 (zinc finger and SCAN domain containing 12)
- ZNRF4 (zinc and ring finger 4)
- AKAP17A (A-kinase anchoring protein 17A)
- ZRSR2 (zinc finger CCCH-type, RNA binding motif and serine/arginine rich 2)
- ARID1A (AT-rich interaction domain 1A)
- ZPBP (zona pellucida binding protein)
- MNAT1 (MNAT1 component of CDK activating kinase)
- C6orf62 (chromosome 6 open reading frame 62)
- MICALL1 (MICAL like 1)
- ESR1 (estrogen receptor 1)
- HEBP2 (heme binding protein 2)
- RAB31 (RAB31, member RAS oncogene family)
- GULP1 (GULP PTB domain containing engulfment adaptor 1)
- ABCC6 (ATP binding cassette subfamily C member 6)
- ENPP1 (ectonucleotide pyrophosphatase/phosphodiesterase 1)
- HLA-DRA (major histocompatibility complex, class II, DR alpha)
- FGA (fibrinogen alpha chain)
- TM9SF3 (transmembrane 9 superfamily member 3)
- GORASP2 (golgi reassembly stacking protein 2)
- CCR3 (C-C motif chemokine receptor 3)
- ZYX (zyxin)
- ALDOB (aldolase, fructose-bisphosphate B)
- ATP6V0E1 (ATPase H+ transporting V0 subunit e1)
- BAHD1 (bromo adjacent homology domain containing 1)
- ELOC (elongin C)
- CD7 (CD7 molecule)
- ANK2 (ankyrin 2)
- AGXT (alanine--glyoxylate aminotransferase)
- TMCO1 (transmembrane and coiled-coil domains 1)
- AFG3L2 (AFG3 like matrix AAA peptidase subunit 2)
- KCNK5 (potassium two pore domain channel subfamily K member 5)
- ABCD1 (ATP binding cassette subfamily D member 1)
- RGS2 (regulator of G protein signaling 2)
- APC2 (APC regulator of Wnt signaling pathway 2)
- OR7C1 (olfactory receptor family 7 subfamily C member 1)
- CD8B (CD8 subunit beta)
- ZSCAN16 (zinc finger and SCAN domain containing 16)
- BAZ2A (bromodomain adjacent to zinc finger domain 2A)
- TMEM230 (transmembrane protein 230)
- FPGS (folylpolyglutamate synthase)
- SPP1 (secreted phosphoprotein 1)
- BBS4 (Bardet-Biedl syndrome 4)
- CDH2 (cadherin 2)

Down-regulated or lower (45):
- ACTL7A (actin like 7A)
- ADAMTS7 (ADAM metallopeptidase with thrombospondin type 1 motif 7)
- AKR1B1 (aldo-keto reductase family 1 member B)
- ALDH3B1 (aldehyde dehydrogenase 3 family member B1)
- ARHGAP25 (Rho GTPase activating protein 25)
- BBIP1 (BBSome interacting protein 1)
- BCKDHB (branched chain keto acid dehydrogenase E1 subunit beta)
- BHLHE40 (basic helix-loop-helix family member e40)
- CACNA1I (calcium voltage-gated channel subunit alpha1 I)
- CACTIN (cactin, spliceosome C complex subunit)
- CDH4 (cadherin 4)
- DPF2 (double PHD fingers 2)
- FLNA (filamin A)
- FLT1 (fms related receptor tyrosine kinase 1)
- GAR1 (GAR1 ribonucleoprotein)
- GATA3 (GATA binding protein 3)
- GPR22 (G protein-coupled receptor 22)
- HEMK1 (HemK methyltransferase 1, mitochondrial release factors N(5)-glutamine)
- HNRNPAB (heterogeneous nuclear ribonucleoprotein A/B)
- HTR5A (5-hydroxytryptamine receptor 5A)
- IDUA (alpha-L-iduronidase)
- KAZALD1 (Kazal type serine peptidase inhibitor domain 1)
- KAZN (kazrin, periplakin interacting protein)
- KCNN4 (potassium calcium-activated channel subfamily N member 4)
- KNL1 (kinetochore scaffold 1)
- LAMA2 (laminin subunit alpha 2)
- LARP1 (La ribonucleoprotein 1, translational regulator)
- MGRN1 (mahogunin ring finger 1)
- MLN (motilin)
- MMP2 (matrix metallopeptidase 2)
- OR10J1 (olfactory receptor family 10 subfamily J member 1)
- PCLAF (PCNA clamp associated factor)
- POU4F2 (POU class 4 homeobox 2)
- PPP2R5D (protein phosphatase 2 regulatory subunit B'delta)
- PREPL (prolyl endopeptidase like)
- RBM6 (RNA binding motif protein 6)
- RMC1 (regulator of MON1-CCZ1)
- RNH1 (ribonuclease/angiogenin inhibitor 1)
- RRP1B (ribosomal RNA processing 1B)
- SEC23A (SEC23 homolog A, COPII component)
- SH3BP5 (SH3 domain binding protein 5)
- SPATA6 (spermatogenesis associated 6)
- TBC1D1 (TBC1 domain family member 1)
- TMEM94 (transmembrane protein 94)
- ZNF821 (zinc finger protein 821)
